Gene set: alimemazine-7235
Species: Homo sapiens
Database: Harmonizome dataset CMAP Signatures of Differentially Expressed Genes for Small Molecules
Set type: small molecule perturbation
Association: gene-small molecule associations by differential expression of gene following small molecule perturbation
Measurement: gene expression by microarray

Increased expression (98):
ACAP1 ADAM22 ADPRM ADTRP ALDH7A1 AQP3 ARC ATF3 ATOSB B4GALT1 BAZ1B BLTP1 BMP8A CASP2 CASP8 CASR CCL11 CCNG2 CD6 CD74 CDKL1 CHRNA2 CHST3 CREBZF CYP2A6
DCAF1 DDIT3 DKFZP434C153 DOK4 ELOVL5 EXOSC1 FAABTP FBXO42 GPR137 GRK5 GSTP1 H2AC14 HMOX1 HNMT HOXB3 HPS1 IDS IFI6 IFIT1 IGFBP3 IGFBP5 IGHG1 IGLJ3 IGSF6 KDM6A
KIDINS220 KLHL24 KYNU LGALS9 LILRB3 LLGL1 LSM14B MAN1A1 MTAP MTERF4 MYL4 NF1 NLE1 NPR3 NR4A2 OASL ORAI2 PBOV1 PBXIP1 PI4K2A PIK3IP1 PPP1R15A PRB1 PTCRA RCAN3
RCN3 RGS12 RNF19A RNF43 RPS6KA5 SCGB2A2 SCNN1A SEMA4A SLC22A7 SLC2A5 SOS2 STAT6 TMEM212 TMEM259 TNK2 TRIM3 TTC28 USP34 VIPR1 XRCC4 YY2 ZCCHC24 ZNF329

Decreased expression (98):
DNMBP RAB11FIP5 CBX7 ZNF668 LINS1 ASB9 PTK6 NDRG4 MYO1E ELOVL4 RRP9 NAGPA NDUFAF7 MANBA CFAP69 ZNF141 FSTL3 CLDN15 PRSS22 CDON ARRB2 OGDH ZFP30 TIGD6 GTF3C5
SKA1 FER CIC ROBO1 CEMIP2 PCDHGB5 SLC20A2 SNX15 TRAF2 ACAD10 ZNF747 LIN7B TMEM51 CEP72 CCNJ INPP5E PCSK7 PLD3 PODXL2 RFNG LRFN3 DBNDD1 TDRD1 FAM53B MFSD12
TNK1 VPS39 CLCN5 ATAD5 KLC2 CNNM4 CNKSR1 LOC730101 EXD3 NRSN2 MTARC1 NDE1 NFS1 CDR2L OAS3 SUZ12P1 PAQR3 WWC2 TOM1 AFG3L2 FBXO2 MICAL3 DCAF17 SCAI WDR4
RHPN1-AS1 MAPKBP1 KCNJ3 NLK MAN2C1 METTL2B RRP1 RPL23AP32 ERMAP PRICKLE3 ATP8B2 ADGRE5 RNF2 EPPK1 CLCF1 ARHGEF6 STAG3L1 ZMYM1 TCTN2 IRF2BP1 IL4R PDPR F3
